Organism: Mus musculus (genes given as human orthologs)
Source: Harmonizome dataset RummaGEO Gene Perturbation Signatures
Set type: gene perturbation
Association: gene-gene perturbation associations by differential expression of genes across RNA-seq samples from NCBI GEO
Measurement: gene expression by RNA-seq

Increased expression (144):
ACAP1, AIF1, ALDH18A1, ANKLE1, ARFGAP1, ARHGAP45, ARHGEF25, ASF1B, ATP23, AURKB, B3GNT8, BAK1, BEGAIN, BIRC5, BUB1, BUB1B, C6orf118, C8orf33, CCDC28B, CCL22, CCM2L, CCNA2, CCNB2, CDCA8, CDK1,
CDSN, CENPF, CENPT, CIP2A, CKAP2, CKAP4, COL26A1, CPVL, DGAT2L6, DIPK1B, DISP3, DKK3, DLGAP5, DLX1, ERCC6L, ESR1, FANCA, FBXO5, FCRL5, FERMT3, FES, FGD2, FOXM1, GALNT10, GPSM1,
GPX7, GRAP2, GTPBP2, GTSE1, HEATR9, HMMR, HOXB3, HSPA1L, INCENP, INHA, IRF1, KHSRP, KIF20A, KIF23, KIF2C, KIF4A, KNSTRN, LIG1, LTB, LTBP3, LYAR, LYL1, MAD2L1, MAGEL2, MCM2,
MCM5, MDFI, MELK, MKI67, MMEL1, MMP23B, MTNAP1, MYO1G, NCAPD2, NCAPG, NCAPH, NCCRP1, NEK2, NTNG2, NUMBL, NUSAP1, OBSL1, OR9A4, PACRG, PAPPA2, PAX1, PBK, PCLAF, PDLIM3, PKMYT1,
PKN3, PLA2G4B, PODN, POLA2, POLD1, PPP1R9B, PRC1, PRRT1B, R3HDML, RACGAP1, RAD54L, RBM10, REM2, RNPS1, RRM2, SERPINA6, SFI1, SHFL, SKA3, SLC10A1, SLC25A29, SLC29A1, SLC7A13, SPC24, SPDL1,
SPOCK2, SYCN, TBPL2, TCF3, TEDC1, TOGARAM2, TOP2A, TPBGL, TPX2, TRIM10, TROAP, TUBA1B, TUBB, TUBD1, TUBE1, TYROBP, USH1G, VEGFC, ZNF324

Decreased expression (285):
AASS, ABAT, ABCC4, ABCG2, ABHD3, ABRAXAS2, ACAD11, ACOX3, ACSS3, ADAM9, ADK, ADRA2B, AHCYL1, AHCYL2, AKAP19, ALAS1, ALDH6A1, ALDH8A1, AMFR, ANKLE2, ANKRD34B, ANKS4B, AP1G1, ARAP2, ARSB,
ASPH, BBOX1, BCR, BDNF, BHMT, BLTP2, BPNT1, C2CD2L, C8A, C9orf43, CBS, CCDC47, CCNI, CCPG1, CD302, CDR2, CEP164, CERS6, CFB, CHP1, CHPT1, CLCC1, CLEC16A, CLTRN, CMTM4,
COA5, CPT1A, CREBL2, CROT, CTBS, CUBN, CYB5D2, CYP4B1, D2HGDH, DARS1, DDI2, DEGS1, DEPTOR, DHX40, DNAJC3, DPYD, DPYS, DUSP6, DYNC1LI1, EDEM1, EFCAB14, EIF4EBP2, ELAC2, ENPP3, EPS8,
ERRFI1, ETFDH, FAM13A, FAM8A1, FAM91A1, FBXO21, FBXO9, FBXW11, FECH, FMN1, FMO1, FMO2, FOXO1, FRMD4B, GADD45G, GAK, GALC, GCNT2, GFRA1, GHRL, GLB1L2, GLDC, GLO1, GNS, GPAT3,
GPC4, GRSF1, GYS2, HECA, HERPUD1, HSD17B12, HSPA9, HSPD1, HYKK, IARS2, IGF1R, IGFBP4, IMMT, ING5, INPP5B, INS, INSIG2, ITFG1, IVD, JADE1, KCNJ16, KCNK5, KCTD21, KDM8, KDSR,
KIAA0319L, KIAA1191, KLF15, KLF9, KLHL12, KLHL24, KYAT3, LAMP1, LMAN2, LRAT, LRP8, LRRC8B, LYPLA1, LYPLAL1, MAN1A1, MARCHF8, MCUR1, MED14, MFSD1, MFSD2A, MGAM, MGAT2, MIP, MLEC, MMUT,
MOGAT1, MSANTD4, MTCH2, MTFR1, MTMR10, NADK, NBR1, NCEH1, NDUFS1, NHLRC3, NLN, NOA1, NPR2, NRDC, NSDHL, NT5DC1, NUDT12, OPA1, OSBPL1A, OXCT1, OXNAD1, OXSM, OXSR1, PANK1, PAPSS2,
PCCA, PCNX4, PDHA1, PDK3, PEX7, PHOSPHO2, PIGG, PIGR, PITPNC1, PJVK, PKP4, PLEKHA3, PMAIP1, POLR3E, PREPL, PRIMA1, PRKN, PRODH, PRPF18, PSME4, PTGR2, PTPRA, PTTG1IP, QPRT, RAB14,
RCAN3, RETREG1, RGL1, SALL1, SDHA, SEC23IP, SEL1L3, SERTAD2, SFXN1, SI, SLC12A7, SLC13A1, SLC13A3, SLC13A4, SLC17A5, SLC19A3, SLC22A7, SLC25A12, SLC25A13, SLC25A16, SLC25A25, SLC28A1, SLC30A5, SLC30A9, SLC35E1,
SLC35E3, SLC35F1, SLC40A1, SMG7, SMPDL3A, SNAP29, SNX16, SNX25, SNX27, SPIRE1, SRPRA, SRR, ST8SIA1, STAB2, SUCLA2, SUOX, TADA2B, TAGAP, TAPT1, TBC1D14, TGFBRAP1, THAP2, TLCD4, TM9SF2, TM9SF3,
TMEM126B, TMEM135, TMEM169, TMEM209, TMEM220, TMEM33, TMEM70, TMX1, TNFRSF21, TNS1-AS1, TOB2, TOLLIP, TOM1L1, TOR1AIP1, TPP1, TRIM25, TRIM40, TSSK2, TTC38, TTC39C, TTC7B, TTC9C, TTPA, UAP1, UGP2,
UGT3A1, UHMK1, UNC119B, USP8, UTP20, VWA8, XPNPEP1, ZDHHC9, ZMPSTE24, ZWINT

Gene set: GSE244072_2_v_1_tfeb_mouse
ksp cre control kidney vehicle treated replicate mixed wild type vs cagg cre tfeb ko kidney replicate mixed none (RummaGEO, )
Study: GSE244072
Link: https://rummageo.com/term-search?q=GSE244072
